Organism: Homo sapiens
Source: Enrichr library HDSigDB Human 2021
Set type: gene signatures collected for Huntington's disease research
Resource: https://www.hdinhd.org/

Genes (1415):
AAAS, AASS, ABCB8, ABCB9, ABCC10, ABHD1, ABHD11, ABI1, ABI2, ABLIM1, ABLIM3, ABR, ACACB, ACADS, ACADSB, ACADVL, ACAP1, ACAP3, ACAT2, ACBD4, ACCS, ACOT1, ACOT11, ACOT2, ACOT7,
ACP2, ACP6, ACSBG1, ACSF2, ACSL6, ACSS1, ACSS3, ACTG1, ADA, ADAM15, ADAM33, ADAMTS10, ADAMTS17, ADCYAP1R1, ADD3, ADGRA3, ADGRB1, ADGRB2, ADGRB3, ADGRG1, ADGRV1, ADHFE1, ADPGK, ADRB1, AFDN,
AFG3L1P, AGAP1, AGK, AIF1L, AIFM3, AIG1, AKAP1, AKAP17A, AKAP17BP, AKAP8, AKR1A1, AKT2, ALCAM, ALDH1L1, ALDOC, AMY1A, AMY1B, AMY1C, AMY2A, AMY2B, ANAPC2, ANAPC5, ANKDD1A, ANKRD9, ANKS3,
ANKS6, ANO8, ANXA6, AP1B1, AP3D1, APBB3, APC, APC2, APCDD1, APEH, APH1B, APMAP, APOE, ARFGAP1, ARGLU1, ARHGAP23, ARHGAP32, ARHGAP33, ARHGDIG, ARHGEF1, ARHGEF10L, ARHGEF12, ARHGEF26, ARHGEF4, ARHGEF40,
ARID1A, ARL10, ARL16, ARPC5L, ARPP19, ARRDC1, ARVCF, ASB1, ASIC1, ASPNAT, ASPSCR1, ASTN1, ASXL1, ATAD3A, ATAD3B, ATAD3C, ATF7, ATG14, ATL2, ATP13A2, ATP13A4, ATP1A2, ATP1A3, ATP1B1, ATP2C1,
ATP6AP1L, ATP6V0E2, ATP6V1A, ATP6V1E1, ATP6V1F, ATP6V1G2, ATP8A1, ATXN10, ATXN2, AUTS2, B4GALNT4, B9D1, BABAM2, BAZ2B, BBS4, BCAN, BCAP29, BCLAF3, BCR, BDH1, BDH2, BEGAIN, BEX1, BEX2, BEX3,
BEX4, BICD1, BIRC6, BLVRA, BMPER, BOD1L1, BRAT1, BRD2, BRINP2, BTAF1, BTBD17, BZW1, C1QTNF4, C5, C8orf44-SGK3, CABLES1, CACNA1B, CACNB1, CACNG7, CAD, CADM1, CALM2, CALM3, CALR, CALY,
CAMK2G, CAMK4, CAMKMT, CAPN10, CAPN2, CARD19, CARF, CARMIL1, CARMIL3, CAT, CATSPER2, CBARP, CBS, CC2D1B, CC2D2A, CC2D2B, CCAR2, CCDC149, CCDC184, CCDC191, CCDC24, CCDC7, CCDC78, CCDC88A, CCK,
CCNH, CCNJ, CCNL2, CCS, CCSER2, CCZ1, CCZ1B, CD38, CD47, CDC14B, CDC14C, CDC37, CDC42SE2, CDH4, CDHR3, CDK9, CELF1, CENATAC, CEP162, CEP164, CEP170B, CEP41, CFAP263, CFAP70, CHD4,
CHGB, CHKA, CHMP4B, CHMP4BP1, CHRD, CHRDL1, CHST1, CHST10, CHTOP, CIRBP, CKB, CLCN6, CLDND2, CLEC11A, CLHC1, CLIP1, CLK1, CLK4, CLSTN1, CLTC, CLUH, CMAS, CMTM5, CMTR1, CMYA5,
CNOT12, CNOT3, CNRIP1, COL16A1, COL23A1, COL28A1, COL5A3, COL9A1, COL9A2, COMMD3, COMMD4, COPE, COPG1, COPS4, COQ10A, COQ8B, COX18, CPNE1, CPNE6, CPSF7, CREB3L4, CRIP3, CRLF1, CRTAP, CRY2,
CRYBB2, CRYM, CSDC2, CSGALNACT1, CSGALNACT2, CSK, CSNK1E, CSPG5, CTNNA2, CTNND1, CTSH, CUTALP, CXCL14, CXCR4, CXXC1, CYB561D2, CYB5B, CYP4F11, CYP4F12, CYP4F2, CYP4V2, CYSRT1, D2HGDH, DAAM1, DAG1,
DCAF8, DCHS1, DCLK2, DCTN3, DCTPP1, DDAH1, DDOST, DDR1, DDX17, DDX24, DDX25, DDX3X, DENND4A, DENND6B, DGCR8, DGKZ, DGLUCY, DHRS11, DHX35, DHX36, DIMT1, DIO2, DISP3, DLC1, DLD,
DMD, DMPK, DMTF1, DNAAF9, DNAH7, DNAJB12, DNAJC10, DNASE1, DNASE2, DNHD1, DNM1L, DNPH1, DPH7, DPP10, DPP7, DPP8, DPP9, DPY19L3, DRC11, DST, DTNA, DYNC2H1, DYNC2LI1, ECHDC2, EDEM1,
EDF1, EDNRB, EEF2KMT, EFEMP2, EFNA5, EFR3B, EFS, EHD2, EHMT2, EIF1AX, EIF1AY, EIF2D, EIF3B, EIF3C, EIF3CL, EIF3K, EIF4G1, ELL, ELMO2, ELOVL2, EMC2, EMID1, EMILIN1, EML3, EML4,
ENO2, ENSA, ENTPD1, ENTPD2, EPB41L2, EPHB1, EPHX2, EPS15, ERCC2, ERCC3, ERF, ERGIC3, ERI1, ERMARD, ESYT1, ESYT2, ETNPPL, ETV5, EWSR1, EXOC1, EXOC2, EXOC7, EYA3, EZR, F3,
FABP5, FABP5P3, FABP7, FADS1, FADS2, FAH, FAM111A, FAM184A, FAM193A, FAM193B, FAM204A, FAM217B, FAM86B1, FAM86B2, FARSA, FASN, FAT3, FBF1, FBXL12, FBXL7, FBXO36, FBXO9, FDFT1, FDPS, FDXR,
FERMT2, FGF12, FGFBP3, FGFR2, FGFR3, FHIP1B, FIBP, FJX1, FKBP10, FKBP9, FKRP, FMNL2, FNBP1, FNBP4, FNDC3A, FOXG1, FOXRED1, FPGS, FRMD4A, FSTL3, FUCA1, FXYD7, FZR1, G6PC3, GAA,
GABBR1, GABRA2, GAK, GALNT11, GAREM2, GARNL3, GATAD1, GATD1, GBA2, GDAP1, GDPGP1, GGCX, GLI3, GLUD1, GLUD2, GLUL, GMEB1, GNAO1, GNB4, GOLGA1, GOLGA7B, GOT1, GPAA1, GPAM, GPATCH2,
GPC1, GPHN, GPM6A, GPR143, GPR37L1, GPS1, GPT, GRAMD1A, GRAMD1B, GRAMD4, GRIA2, GRIK4, GRIK5, GRIN2C, GRINA, GRM3, GSAP, GSDMD, GSS, GSTK1, GSTM1, GSTM2, GSTM3, GSTM5, GSTO2,
GSTT2, GSTT2B, GSTZ1, GTF2IRD2, GTF2IRD2B, GUSB, HADHA, HAGH, HDAC1, HDAC6, HEPH, HERC2, HERC4, HERPUD2, HES1, HES5, HGH1, HGSNAT, HHATL, HINFP, HINT2, HIP1R, HMCN2, HMGCR, HMGCS1,
HMGN1, HMGN2, HNRNPA1, HNRNPA1L2, HNRNPA1L3, HNRNPA3, HNRNPL, HNRNPU, HOMER3, HOOK3, HP, HPR, HPSE2, HSD17B14, HSD17B6, HSD17B7, HSD17B8, HSF4, HTRA1, HTT, HYDIN, ICA1L, ID1, ID2, IDH2,
IDH3G, IER2, IFFO1, IFI27, IFI27L1, IFI27L2, IFT122, IFT27, IFT88, IGDCC3, IGSF1, IL17RC, IL33, ING3, INHA, INHBB, INPP5B, INPP5D, INPP5J, INPPL1, INSIG1, INTU, IP6K2, IRAG1, ITFG1,
ITGA6, ITGA7, ITPA, ITPR2, IZUMO4, KANK2, KANSL3, KAT2A, KAT2B, KCNIP2, KCNJ10, KCTD15, KIAA0319, KIAA0319L, KIAA1755, KIDINS220, KIF1A, KIF1B, KIF21A, KIF21B, KIFC3, KLHL5, KLKB1, KMT2A, KNDC1,
KRABD3, KREMEN1, KRR1, KYAT3, LAMA5, LAMB2, LAMP5, LANCL2, LAP3, LARP1, LCAT, LCN12, LDHD, LENG8, LFNG, LGI4, LGR4, LINC01089, LMF1, LMTK1, LOXL1, LRBA, LRIG1, LRP1, LRP8,
LRPAP1, LRRC37A, LRRC37A2, LRRC37A3, LRRC37B, LRRC3B, LRRC49, LRRC4C, LRRFIP2, LRRN2, LSAMP, LSG1, LSM3, LSS, LTBP3, LUC7L, LUC7L2, LUC7L3, LYNX1, LYNX1-SLURP2, LYPLAL1, LYRM9, LZTR1, MACF1, MAEA,
MAGED1, MAGED2, MAN1B1, MAN2B2, MAP1B, MAP1LC3A, MAP4, MAPK11, MAPK12, MAPK8IP3, MAPKAPK3, MAPRE3, MARK3, MAST4, MBD6, MCM7, MCTS1, MDGA1, MDH1, ME1, ME2, ME3, MEAF6, MED14, MEIS1,
METRN, METTL17, MFGE8, MFN1, MFSD8, MIAT, MICA, MICALL2, MICB, MIGA1, MIR100HG, MIR22HG, MIR9-2HG, MKNK1, MLC1, MLLT11, MLLT6, MMD2, MOK, MORN1, MORN4, MOV10, MPPED2, MROH7, MRPL20,
MRPL21, MRPL55, MRPS21, MRPS25, MSI1, MSI2, MSL1, MSMO1, MST1, MST1L, MTA1, MTCH1, MTG2, MTHFSD, MTMR1, MTMR10, MVB12A, MVD, MVK, MXD4, MXRA8, MYCBPAP, MYH7B, MYO10, MYO15B,
MYO6, MYOM1, MYORG, MZF1, NAA35, NAA40, NADK2, NAGLU, NAP1L5, NASP, NAV1, NAV2, NCALD, NCAM1, NCAN, NCAPD2, NCAPH2, NCBP2, NCBP2L, NCKAP1, NDRG2, NDRG4, NDST1, NDUFA3, NDUFAF3,
NDUFS4, NDUFV1, NDUFV3, NECAB3, NEFL, NEFM, NEGR1, NEK1, NELFE, NEUROD6, NFATC2IP, NFATC4, NIPSNAP2, NIT1, NKAIN3, NKAIN4, NKTR, NLGN2, NME1, NMRAL1, NNAT, NOL12, NOL9, NOTCH1, NOVA1,
NOXA1, NPAS3, NPEPL1, NR2C1, NRBP2, NRCAM, NREP, NRN1, NRP1, NRSN2, NRXN1, NSF, NSG1, NSMCE4A, NSMF, NSUN2, NSUN5, NSUN5P2, NT5DC1, NT5E, NTM, NTNG2, NTPCR, NTRK3, NTSR2,
NUDT16, NUP210, NUP214, OAF, OAT, OCIAD1, OCLN, ODF2, OGFOD3, OLFM2, OPA1, OPHN1, ORC2, ORMDL1, OSBPL9, OSGEP, OTX1, OXCT1, P2RX4, P4HTM, PABPN1, PACS2, PAK1, PAMR1, PAPLN,
PAQR6, PARP10, PARP2, PARP6, PBX2, PCBP4, PCED1A, PCMT1, PCOLCE, PCP4, PCSK1N, PCYT2, PDCD11, PDCD6IP, PDE3B, PDGFRB, PDHX, PDLIM5, PDLIM7, PDPR, PER3, PFDN5, PFKFB2, PFKFB3, PFKL,
PFN2, PHACTR1, PHF12, PHF21B, PHF8, PHIP, PHKA1, PHLPP1, PID1, PIEZO1, PIGG, PIGQ, PIGS, PIGZ, PIK3C2A, PIP5K1A, PIPOX, PISD, PITPNB, PJVK, PKD1L2, PLA2G4C, PLA2G6, PLCB3, PLCG1,
PLCXD1, PLD3, PLEC, PLEKHA6, PLEKHG1, PLEKHG3, PLEKHO2, PLIN5, PLTP, PLXNB1, PMM1, PNCK, PNMA8C, PNN, PNPLA3, PNPLA7, POFUT2, POLI, POLL, POLM, POLR2J, POLR2J2, POLR2J3, POLRMT, POMT1,
POU2F1, POU6F1, PPARA, PPFIA1, PPIA, PPIE, PPIP5K2, PPP1R12C, PPP1R16A, PPP1R9A, PPP2R1B, PPP2R3B, PPP2R5C, PPP4R4, PPP6R2, PPRC1, PREPL, PREX1, PREX2, PRKD1, PRKRIP1, PRMT9, PRODH, PRR22, PRR7,
PRSS35, PSD2, PSMA5, PSMC6, PSMD13, PSMD5, PSME2, PSME4, PSMG1, PTCD1, PTCH1, PTGDS, PTGES2, PTK2, PTN, PTPN23, PTPN7, PTPRA, PTPRG, PTPRN2, PTPRZ1, PTS, PYGB, QTRT1, RAB34,
RAB3A, RAB40C, RAPGEF3, RASA3, RASA4, RASA4B, RASL10A, RASSF4, RBCK1, RBM25, RBM28, RBM3, RBM5, RBM6, RBMX, RCN2, REC8, RECQL5, REPS1, RER1, REX1BD, RFNG, RFXANK, RGL2, RGMA,
RGR, RGS11, RGS4, RGS5, RHBDD2, RHOJ, RHOT2, RHPN2, RHPN2P1, RIC3, RLBP1, RMND5B, RNF103, RNF141, RNF170, RNF212, RNF213, RNF43, RNF44, RNPC3, ROBO3, ROGDI, RORB, RPAIN, RPL12,
RPL31, RPL37, RPL9, RPS6KB2, RPS6KL1, RRP7A, RRP7BP, RSRP1, RTCA, RTF1, RTN1, RTN4, RTN4R, RUNDC3A, RXRB, RYR1, RYR3, S100B, S100PBP, S1PR1, SAMD10, SAP30BP, SAT1, SCARB1, SCD,
SCG2, SCG3, SCG5, SCIMP, SCPEP1, SCRIB, SCRN2, SCYL1, SDC3, SDCCAG8, SEC14L2, SELENBP1, SELENOO, SEM1, SEMA3B, SEMA4A, SEMA4B, SEMA5A, SEMA6D, SENP6, SENP7, SERHL, SERHL2, SERPINE2, SERPINI1,
SEZ6L2, SF3B1, SFMBT2, SFPQ, SFSWAP, SFXN4, SFXN5, SGIP1, SGK3, SGSM2, SH2B1, SH3BP2, SH3GLB2, SH3PXD2B, SH3RF1, SHC2, SHROOM1, SHROOM3, SIDT2, SIPA1L1, SKP1, SLC13A5, SLC15A2, SLC16A11, SLC1A2,
SLC1A3, SLC1A4, SLC20A1, SLC20A2, SLC22A6, SLC25A10, SLC25A13, SLC25A18, SLC25A20, SLC25A26, SLC25A28, SLC25A3, SLC25A33, SLC25A35, SLC25A36, SLC25A44, SLC25A48, SLC25A5, SLC25A53, SLC26A11, SLC27A1, SLC29A2, SLC35B2, SLC35E1, SLC35H1,
SLC38A10, SLC38A3, SLC39A10, SLC39A13, SLC4A11, SLC4A4, SLC6A1, SLC6A11, SLC7A10, SLC7A11, SLC8B1, SLC9A7, SLC9A8, SLCO1C1, SLITRK2, SLN, SMAD4, SMARCA4, SMARCD2, SMARCD3, SMIM10, SMIM10L2A, SMIM10L2B, SMIM12, SMIM7,
SMO, SMPD3, SMPD4, SMURF2, SNAP25, SNAPC4, SNCA, SNCB, SNCG, SNHG6, SNPH, SNRNP200, SNRNP70, SNX10, SON, SORCS2, SORL1, SPAG7, SPAG9, SPATA20, SPCS1, SPDYE4, SPINT2, SPOCK2, SPON1,
SPPL2B, SPRING1, SPRY1, SPRY2, SPRY4, SPTAN1, SPTBN1, SQLE, SREBF1, SREBF2, SRGAP3, SRP54, SRRM2, SRRT, SRSF2, SRSF5, SSBP4, SST, ST6GAL2, STARD4, STAT2, STIM2, STK32C, STMN1, STMN2,
STMN3, STOML1, STON2, STRIP1, STRIP2, STX16, STX1A, STXBP1, SUGP2, SULT1A1, SULT1A2, SULT1A3, SULT1A4, SUMF2, SUN1, SVOP, SYMPK, SYNE1, SYP, SYT11, SYT12, SYT17, SYT5, SZT2, TAB1,
TAC1, TACC2, TADA3, TAF1C, TAF6L, TAF9B, TAOK3, TARBP1, TARBP2, TBC1D10A, TBC1D16, TCEAL5, TCEAL7, TCF25, TCF7L1, TCF7L2, TDRD3, TDRP, TECPR1, TELO2, TFB1M, TFCP2, TFRC, TGFBR3L, THAP7,
THEM4, THNSL2, THOC1, THOC7, THSD1, TIMP3, TK2, TKFC, TLCD1, TM7SF2, TMEM108, TMEM120B, TMEM129, TMEM132B, TMEM134, TMEM160, TMEM168, TMEM17, TMEM175, TMEM184B, TMEM201, TMEM205, TMEM220, TMEM222, TMEM240,
TMEM259, TMEM59L, TMEM80, TMEM8B, TMEM94, TMPRSS5, TMSB10, TMSB4X, TMUB2, TMX4, TNIK, TNK2, TNNT1, TNRC6A, TNRC6C, TNS1, TNS3, TOM1L2, TPCN1, TPH1, TPM3, TPPP3, TPTEP2-CSNK1E, TRAF4, TRAK2,
TRIB1, TRIB2, TRIL, TRIM33, TRIM47, TRIM65, TRIM66, TRIM9, TRPC1, TRPM3, TRPT1, TSC1, TSC2, TSPAN4, TSPAN7, TSPOAP1, TSPYL2, TTC12, TTC14, TTC21A, TTLL3, TTLL4, TTR, TTYH1, TTYH3,
TUBA1A, TUBA4A, TUBB2A, TUBB2B, TUBG2, TUBGCP2, TUBGCP6, TULP3, TXNDC11, TYW1, TYW1B, U2AF1L4, U2SURP, UBA7, UBE2V2, UBR2, UBR5, UBXN11, UBXN6, UCHL1, UCKL1, UGGT2, UNC45A, UNC5D, UPF3A,
UQCRFS1, UQCRFS1P1, UQCRH, UQCRHL, USP11, USP16, USP20, USP24, USP5, USP53, USP8, UVSSA, VARS2, VAV2, VDAC3, VEZT, VIRMA, VPS13C, VPS28, VPS35, VPS37B, VPS53, VSNL1, VWCE, WASH2P,
WASH3P, WASH4P, WASH6P, WASHC1, WASHC2A, WASHC2C, WBP2, WBP2NL, WDFY3, WDR11, WDR13, WDR18, WDR35, WDR46, WDR54, WDR59, WDR90, WFDC1, WFS1, WIF1, WIPF2, WNK2, WNT7B, WSB1, WWC1,
XYLT2, YIF1A, YIPF4, YKT6, YME1L1, YWHAH, YWHAZ, ZBTB48, ZC3H6, ZCCHC12, ZCCHC18, ZDHHC1, ZDHHC11, ZDHHC11B, ZDHHC21, ZDHHC8, ZEB1, ZFAS1, ZFHX4, ZFP36L2, ZFYVE16, ZFYVE21, ZHX3, ZKSCAN1, ZMAT1,
ZMIZ2, ZNF235, ZNF266, ZNF280D, ZNF334, ZNF383, ZNF385A, ZNF532, ZNF561, ZNF562, ZNF655, ZNF746, ZNRF3, ZRANB2, ZXDC

Gene set: Genes Down-Regulated In Human HD Astrocytes Vs Control Astrocytes PMID32070434
Study: PMID:32070434
